Organism: Mus musculus
Source: BioGRID ORCS
Library: Mouse druggable genome (Elledge, 2021) (CRISPRn, knockout, Cas9)
Format: in vivo, negative selection
Genes scored: 7253
Analysis: MaGeCK
Hit criterion: Score.4 (FDR) < 0.1
Study: Martin TD (2021), PMID 34529489

Hits (186):
- Mocs3 (molybdenum cofactor synthesis 3): Rank 1
- Mrpl37: Rank 2
- Chmp7: Rank 3
- Aars2: Rank 4
- Sepsecs: Rank 5
- Trmt61a (tRNA methyltransferase 61A): Rank 6
- Mars2 (methionine-tRNA synthetase 2 (mitochondrial)): Rank 7
- Trmu: Rank 8
- Lipt2: Rank 9
- Ppp2r1a: Rank 10
- Kdsr: Rank 11
- Mrps30 (mitochondrial ribosomal protein S30): Rank 12
- Mettl1 (methyltransferase 1, tRNA methylguanosine): Rank 13
- Pgs1 (phosphatidylglycerophosphate synthase 1): Rank 14
- Pik3r4: Rank 15
- Ccnf: Rank 16
- Arf1: Rank 17
- Pars2: Rank 18
- Fars2: Rank 19
- Itgb1: Rank 20
- Gfm2: Rank 21
- Ddx39b: Rank 22
- Urod: Rank 23
- Cox17: Rank 24
- Coq6: Rank 25
- Pet117: Rank 26
- Ears2: Rank 27
- Yars2: Rank 28
- Txn2: Rank 29
- Coasy: Rank 30
- Pop7: Rank 31
- Hsd17b10: Rank 32
- Ndufs2 (NADH:ubiquinone oxidoreductase core subunit S2): Rank 33
- Crkl (Crk like proto-oncogene, adaptor protein): Rank 34
- B2m: Rank 35
- Osgep: Rank 36
- Naa20: Rank 37
- Uros: Rank 38
- Slc25a19: Rank 39
- H2-K1: Rank 40
- Fdxr: Rank 41
- Fntb: Rank 42
- Tufm (Tu translation elongation factor, mitochondrial): Rank 43
- Oxsm: Rank 44
- Mthfd1: Rank 45
- Rpp21: Rank 46
- Dhps: Rank 47
- Adam33: Rank 48
- Top3a (topoisomerase (DNA) III alpha): Rank 49
- Ppp4c (protein phosphatase 4, catalytic subunit): Rank 50
- Cox6b1: Rank 51
- Kdelr2: Rank 52
- Sp1 (trans-acting transcription factor 1): Rank 53
- Gm2a (GM2 ganglioside activator protein): Rank 54
- Cyc1: Rank 55
- Cox10: Rank 56
- Fzr1: Rank 57
- Rpe: Rank 58
- Tomm40: Rank 59
- Rpp14: Rank 60
- Slc25a26: Rank 61
- Ndufab1: Rank 62
- Cpox: Rank 63
- Ahcy: Rank 64
- Exosc1: Rank 65
- Ipo4: Rank 66
- Gatb: Rank 67
- Parn: Rank 68
- Cox5a (cytochrome c oxidase subunit 5A): Rank 69
- Calr: Rank 70
- Ndufc2 (NADH:ubiquinone oxidoreductase subunit C2): Rank 71
- Dolpp1: Rank 72
- Cdc25b: Rank 73
- Rack1: Rank 74
- Dnajc2: Rank 75
- Cdk6: Rank 76
- Arpc2: Rank 77
- Mcm4: Rank 78
- Cycs: Rank 79
- Gatc: Rank 80
- Alg1 (ALG1 chitobiosyldiphosphodolichol beta-mannosyltransferase): Rank 81
- Pfn1: Rank 82
- Rnaseh2a: Rank 83
- Mcm7 (minichromosome maintenance complex component 7): Rank 84
- Mfn2: Rank 85
- Gapdh: Rank 86
- Cog7: Rank 87
- Uqcr10: Rank 88
- Ndufa2: Rank 89
- Ndufb9: Rank 90
- Alg2: Rank 91
- Nhlrc2: Rank 92
- Slc39a6: Rank 93
- Uqcrc1: Rank 94
- Actr3: Rank 95
- Prpf19: Rank 96
- Mipep: Rank 97
- Mettl14: Rank 98
- Hmbs: Rank 99
- Cope (coatomer protein complex, subunit epsilon): Rank 100
- Polg (polymerase (DNA directed), gamma): Rank 101
- Mecr: Rank 102
- Actr2: Rank 103
- Pnkp: Rank 104
- Pi4kb: Rank 105
- Ncor2: Rank 106
- Arpc5: Rank 107
- Rad9a (RAD9 checkpoint clamp component A): Rank 108
- Mapk7 (mitogen-activated protein kinase 7): Rank 109
- Upf1: Rank 110
- Hnrnpu: Rank 111
- Rad51d: Rank 112
- Ube2n: Rank 113
- Atp6ap2: Rank 114
- Tubb4b: Rank 115
- Trmt112: Rank 116
- Prim2 (DNA primase, p58 subunit): Rank 117
- Pkmyt1: Rank 118
- Nsmce1: Rank 119
- Dctn6: Rank 120
- Vps16: Rank 121
- Fech: Rank 122
- Tomm70a: Rank 123
- Dars2: Rank 124
- Atp5po: Rank 125
- Ndufc1: Rank 126
- Zbtb17: Rank 127
- Ndufv2: Rank 128
- Pmvk (phosphomevalonate kinase): Rank 129
- Tuba1a: Rank 130
- Tsen2: Rank 131
- Uba2: Rank 132
- Nars2: Rank 133
- Ruvbl1: Rank 134
- Ufc1: Rank 135
- Bud23: Rank 136
- Csk: Rank 137
- Map3k3: Rank 138
- Ndufa8: Rank 139
- Wars2: Rank 140
- Tbcc: Rank 141
- Acad9: Rank 142
- Ddx11: Rank 143
- Atp5f1a: Rank 144
- Eif6: Rank 145
- Hccs: Rank 146
- Trit1: Rank 147
- Skic8: Rank 148
- Grwd1: Rank 149
- Slc35b1: Rank 150
- Adar: Rank 151
- Zbtb35: Rank 152
- Rad51: Rank 153
- Stt3a: Rank 154
- Ppil1 (peptidylprolyl isomerase (cyclophilin)-like 1): Rank 155
- Ndufb3: Rank 156
- Becn1: Rank 157
- Pik3ca: Rank 158
- Dimt1: Rank 159
- Ddx23: Rank 160
- Dhfr: Rank 161
- Tomm20: Rank 162
- Sdhb: Rank 163
- Cox4i1: Rank 164
- Map3k14: Rank 165
- Ggps1: Rank 166
- Sdhc: Rank 167
- Dpp8: Rank 168
- Ppp2r2a: Rank 169
- Map2k5: Rank 170
- Myl12b: Rank 171
- Pggt1b: Rank 172
- Ddost: Rank 173
- Mdm4: Rank 174
- Slc7a6: Rank 175
- Fasn: Rank 176
- Gfm1: Rank 177
- Hus1: Rank 178
- Mepce: Rank 179
- Pold2: Rank 180
- Mad2l2 (MAD2 mitotic arrest deficient-like 2): Rank 181
- Tap1: Rank 182
- Rtel1: Rank 183
- Arl2: Rank 184
- Polr1b: Rank 185
- Ndufb6: Rank 186

Screen: Tumor cell survival in an immunodeficient host in CT26, SCID BALB/c host
Hit genes are significantly depleted upon KO in a tumor sample grown in immunocompromised hosts
Cells: CT26 (Colonic Cancer Cell Line)
Setup: Implantation to Mouse Model, SCID BALB/c host
Phenotype: tumorigenicity
